Proteomic Plk1 Setd2-Deficient Clear GSE107391 1
Homo sapiens, Enrichr library RNAseq Automatic GEO Signatures Human

Study: GSE107391
Set type: genes differentially expressed between conditions of a GEO RNA-seq study

Up-regulated or higher (250):
AASS, ABCA3, AC243734.1, ACE, ADGRB1, ALDH1A2, ALKBH2, ALPL, AMOT, APLP1, APOC1, APOE, ARF4, ARID3B, ARL5B, ASMTL, ATP1B3, ATP6V1A, BRSK2, CA8, CACNG8, CAMK1, CAMKV, CBX4, CCND1,
CCND2, CD109, CDA, CDR1, CDV3, CELSR3, CERS1, CHDH, CHST6, CKMT1B, CMTM6, COL14A1, COL26A1, COL2A1, COPB2, CPS1, CRACR2A, CREB3L1, CSNK2A3, CSPG4, CSPG5, CYB561, DGLUCY, DHRS2, DHTKD1,
DNASE1L1, DTX3L, EEF1A2, EIF1B, ELOVL2, EMX1, ENO2, EPHB1, EPPK1, ERICH5, ESPNL, ESRRB, FABP5P7, FAM162A, FBXO2, FBXO27, FBXO4, FBXO41, FHOD3, FOXRED2, FUCA2, GALNT13, GAMT, GASK1A, GATA5,
GLA, GLB1, GLDC, GMPS, GNG11, GPC3, GPR50, GPRASP2, GPRC5B, GPX3, GRIN2D, GYG2, HACD2, HAND1, HES5, HIGD1A, HMGA2, HOXA1, HOXB5, HOXB9, HTRA3, IFI30, IGF2BP1, IGFBP4, IL17RB,
INA, IPO5P1, IQCB1, IRS4, ITPRIPL1, KBTBD8, KCNC1, KCNQ2, KIF1A, KIF5C, KIFC2, KLF15, KREMEN2, KRT8, LAMP2, LARGE1, LIMD1, LIN28B, LOXL3, LRP2, MAGEA3, MAGEA6, MAGEE1, MAP1A, MAP7D2,
MAPK8IP2, MBD4, MDK, MED12L, MEIS3, MGST1, MID2, MIDN, MINDY1, MMP17, MYEF2, MYO5B, NAA50, NALF2, NBEAL2, NCR3LG1, NELL2, NES, NET1, NMNAT2, NOTCH3, NOVA2, NPDC1, NPTX1, NUDT16,
NUDT5, NUP210, OGDHL, PCBP4, PDIA5, PGAP4, PGRMC1, PHF21B, PHYHD1, PLAAT3, PLAC1, PLEKHA6, PLIN2, PLXNA1, PNMA8A, PODXL2, PRAME, PRKAR2A, PRKCB, PRKX, PRPH, PRRT3, PRTFDC1, PUDP, QPRT,
RAB39B, RAB3A, RAB6B, RAD18, RAP1GAP2, RASAL1, RASL10B, RASSF5, RHBDL1, ROBO1, RP11-15H20.8, RP6-24A23.6, RPN1, RPRML, SACK1H, SARM1, SDSL, SELENOT, SEMA3G, SERPINF1, SETD2, SH2D4A, SH3PXD2B, SLC27A2, SLC2A10,
SLC2A3, SLC33A1, SLC35G2, SLC46A1, SLC5A5, SLC6A11, SLC9A7, SLIT2, SMARCA1, SMPDL3B, SPIN3, STAG3L1, STAT6, STMN3, STS, STX3, SULT1A1, SV2A, TERT, TFCP2L1, TFDP2, TGFB1, TMCO4, TMEM178B, TMEM63C,
TMT1B, TOPBP1, TRIM71, TRMT10C, TRNT1, TSC22D3, TUBA4A, TXNRD3, UCHL1, UCP2, VHL, VILL, WSCD1, XYLB, ZCCHC12, ZNF22, ZNF274, ZNF331, ZNF543, ZNF620, ZNF749, ZNF761, ZNF772, ZNF875, ZSCAN18

Down-regulated or lower (250):
AC090498.1, AC093838.4, AFG3L1P, AHRR, AIP, ALDOA, ALDOC, AMOTL2, ANXA2, AP000347.4, AP2A1, ARFGAP2, ARHGAP23, ASNS, ATF3, ATF4, ATOH8, ATP6V1B1, AURKA, BASP1, BCKDK, BCL9L, BEND6, BLOC1S1, BMF,
C11orf68, C20orf204, CARS1, CAV1, CAVIN1, CCM2, CCN1, CCN2, CCN3, CCNB1, CCNF, CDC25B, CDCA3, CDH11, CDK19, CDKN2B, CDKN2C, CDYL2, CENPA, CENPF, CENPT, CEP89, CHAC1, CHD3, CHMP2A,
CHTF18, CITED1, CLN3, CLU, COL3A1, COL5A1, COQ9, CSTF2T, CTD-2021K4.1, CTDSP1, DDX41, DERL3, DHPS, DPYD, DSEL, DUSP1, DYRK1B, EFNA1, EFNB2, EIF3F, EIF4B, EMILIN2, EMP3, ENC1, EPHB6,
ERF, ERMARD, ESPL1, ETS1, FAM120C, FAM181B, FBF1, FDFT1, FLRT2, FMNL3, FOXF1, FOXG1, FRAT1, FUS, FZD10, FZD7, GABRE, GAS6, GEMIN8, GLI2, GLMP, GMPPA, HARS2, HMGB2, HMGCS1,
HNRNPUL2, HOXC10, HOXC11, HOXD10, HOXD13, HOXD9, HSD3B7, HYPK, ID4, IFI35, IKZF1, INHBB, INSIG1, IRF2BPL, IRS2, JAG1, JDP2, JOSD2, JUN, KCNIP3, KCTD8, KIF2C, KIFC1, KLC4, KRABD4,
LEF1, LRRC4, LRRC75A, LSS, LY6K, LYPD1, MAFA, MAGEA1, MAGEB2, MAL2, MAML3, MARCKS, MARVELD1, MED12, MGARP, MICAL1, MID1, MID1IP1, MN1, MTCL2, MTG1, MVD, MVP, MYO15B, NALF1,
NAPRT, NDRG1, NEURL1B, NFATC4, NFIA, NFIX, NPAS2, NPRL3, NR2F1, NRF1, ODF2, OSBPL7, PHF21A, PHGDH, PIDD1, PIF1, PIGO, PIP4P1, PLK1, POLR3GL, POU2F3, POU3F3, PPP1R15A, PRC1, PRR12,
PSMC3IP, PSME1, PSRC1, PTCHD1, PTPN18, PTTG1, R3HDM2, RAE1, RBM23, RCN3, RDH5, RHBDF1, RIC8A, RIMBP3C, RP11-12A20.7, RP11-15J10.1, RP11-572P18.1, RPL13A, RPL17-C18orf32, RPL37, RPL3P2, RTEL1, RUNX1, S100A10, SETBP1,
SHMT2, SLC25A6, SLC39A13, SLC4A2, SLC7A11, SLIT3, SMAD6, SMTN, SNAPC5, SNRNP48, SPRN, SREBF2, SSR4P1, SYF2, SYK, SYTL5, TAF1C, TAF6, TAGLN2, TBKBP1, TMC6, TMEM100, TMEM101, TMEM132B, TMEM94,
TNC, TNFRSF11B, TNFRSF12A, TOP3B, TOX3, TRIM16L, TRIM68, TRIP6, TRNAU1AP, TROAP, UBE2C, UBE2QL1, UPF3A, USP21, USP40, VPS11, VPS28, VSNL1, WDR54, WDR81, WDR90, WNT6, WWC3, ZIC2, ZNF76
